# CPC014 MCF7 6H-BRD-K52911425-10.0

Organism: Homo sapiens
Source: Enrichr library LINCS L1000 Chem Pert
Set type: genes differentially expressed after treatment with a drug or compound
Resource: https://clue.io/

Up-regulated or higher (24):
CLEC4A, MARS1, CCNF, LSM14A, SMNDC1, EDEM1, CCKBR, TLCD3A, ENTREP3, GTF2H3, CALU, ARHGAP35, INE1, RAB3GAP2, CCT6A, ETV2, CALD1, RAD50, FXN, ADCY3, HK2, BIRC2, CAPN10, CUL5

Down-regulated or lower (34):
ABHD2, ADGRB1, AKR1B1, ANO10, ASGR1, BAHD1, BSPRY, CADM4, CDC40, CDHR1, COL18A1, CYLD, DAG1, DCAF7, DENND1A, DNAJC1, DPP6, EED, ESRRA, FNBP1, GFRA2, GUCY1A2, HADHA, HLA-B, HLA-DRB6,
HSPH1, ICAM3, KLHL21, LAMA3, NREP, NUSAP1, PNKP, TUBB6, ZNF586
